CPC006 HT29 24H-auranofin-10.0
Homo sapiens, Enrichr library LINCS L1000 Chem Pert

Set type: genes differentially expressed after treatment with a drug or compound
Resource: https://clue.io/

Up-regulated or higher (155):
AASS, ABCD3, ABHD6, ACAA2, ACSBG1, ADAM17, ADCYAP1, ADH5, AGRN, AHCYL2, AK2, AKAP8L, AKAP9, AKR1B1, ALG12, ANAPC13, ANGPT2, AP2S1, APOE, APPBP2, ARHGAP33, ARHGAP35, ATP11A, ATP2B3, ATP6V0A1,
ATXN2L, AURKA, BSPRY, C11orf71, C5, CASP1, CASP6, CCDC59, CCL25, CCND2, CCR9, CD44, CDC45, CFH, COCH, COPZ1, COQ6, CRKL, CWC25, DDB1, DDX31, DICER1, DOCK6, DPM2, DTNA,
DVL1, ECPAS, EDA2R, EI24, EN1, ERG, FNBP1, FOXC2, GFI1, GJB3, GOLGB1, GPC1, GPR107, GPR22, GRM1, GTF2E2, HAVCR1, HEMK1, HNF4G, HNRNPAB, HOMER2, HSP90B1, HSPG2, HSPH1, HTR5A,
IFI44L, IL17RC, INVS, IQCH, ITGB3, ITM2B, JPT2, KDM4C, KIAA0319L, KIF18B, KIF1C, LAMA1, LAMB4, LAMC3, LAMP1, LAP3, LIMCH1, LIMS1, LOC145678, MAB21L1, MAPRE3, MELK, MIA2, MTHFD2, MZF1,
NABP1, NBN, NEUROG3, NPAS2, NPR1, NPRL3, NPTN, NREP, NTRK2, ODR4, OR10H2, P4HA2, PATJ, PHGDH, PKLR, PKP3, PMM2, PPP1R14B, PPP2R2D, PPP3CA, PRCP, PRPF18, PSMA2, PTK2B, PTMA,
PTPRF, PWP1, RAB14, RAB2A, REG1CP, RFPL2, RFX1, RHOV, RNF34, RPA1, RREB1, SH3BP5, SMYD3, SOS2, SPACA9, SUV39H1, SYTL2, TADA3, TAF4, TBC1D1, TCERG1, TCP10L3, TLL2, TNK2, UBE2C,
UBQLN2, WNT7A, WSB2, ZFAND5, ZNF586

Down-regulated or lower (140):
- ABHD5 (abhydrolase domain containing 5, lysophosphatidic acid acyltransferase)
- ABRAXAS2 (abraxas 2, BRISC complex subunit)
- ACAT1 (acetyl-CoA acetyltransferase 1)
- ACTB (actin beta)
- ACTN4 (actinin alpha 4)
- ADGRB3 (adhesion G protein-coupled receptor B3)
- ADK (adenosine kinase)
- AFM (afamin)
- AKAP13 (A-kinase anchoring protein 13)
- AMOT (angiomotin)
- ANK1 (ankyrin 1)
- ANPEP (alanyl aminopeptidase, membrane)
- AP3S2 (adaptor related protein complex 3 subunit sigma 2)
- APOC2 (apolipoprotein C2)
- ARHGAP25 (Rho GTPase activating protein 25)
- ARIH2 (ariadne RBR E3 ubiquitin protein ligase 2)
- ARMH3 (armadillo like helical domain containing 3)
- ARPC4 (actin related protein 2/3 complex subunit 4)
- ARPP19 (cAMP regulated phosphoprotein 19)
- ASAH1 (N-acylsphingosine amidohydrolase 1)
- ASGR2 (asialoglycoprotein receptor 2)
- ASMT (acetylserotonin O-methyltransferase)
- ATF4 (activating transcription factor 4)
- ATF6 (activating transcription factor 6)
- ATP6AP2 (ATPase H+ transporting accessory protein 2)
- ATP6V1D (ATPase H+ transporting V1 subunit D)
- AUH (AU RNA binding methylglutaconyl-CoA hydratase)
- AXIN1 (axin 1)
- B4GALT1 (beta-1,4-galactosyltransferase 1)
- B9D1 (B9 domain containing 1)
- BABAM2 (BRISC and BRCA1 A complex member 2)
- BCAT1 (branched chain amino acid transaminase 1)
- BEND5 (BEN domain containing 5)
- BLK (BLK proto-oncogene, Src family tyrosine kinase)
- BLMH (bleomycin hydrolase)
- BNIP3L (BCL2 interacting protein 3 like)
- CACNA1I (calcium voltage-gated channel subunit alpha1 I)
- CACNA2D1 (calcium voltage-gated channel auxiliary subunit alpha2delta 1)
- CALM3 (calmodulin 3)
- CAPNS1 (calpain small subunit 1)
- CAPRIN1 (cell cycle associated protein 1)
- CASKIN2 (CASK interacting protein 2)
- CCL22 (C-C motif chemokine ligand 22)
- CCN2 (cellular communication network factor 2)
- CCT8 (chaperonin containing TCP1 subunit 8)
- CEMP1 (cementum protein 1)
- CENPN (centromere protein N)
- CEP57 (centrosomal protein 57)
- CES3 (carboxylesterase 3)
- CHD3 (chromodomain helicase DNA binding protein 3)
- CIITA (class II major histocompatibility complex transactivator)
- CLDN18 (claudin 18)
- CNOT4 (CCR4-NOT transcription complex subunit 4)
- CNTNAP1 (contactin associated protein 1)
- COPB2 (coat protein complex I subunit beta 2)
- CPM (carboxypeptidase M)
- CREBBP (CREB binding lysine acetyltransferase)
- CRYZ (crystallin zeta)
- CTNND1 (catenin delta 1)
- CUL4B (cullin 4B)
- CYFIP2 (cytoplasmic FMR1 interacting protein 2)
- CYP1A1 (cytochrome P450 family 1 subfamily A member 1)
- CYP4A11 (cytochrome P450 family 4 subfamily A member 11)
- DAXX (death domain associated protein)
- DDB2 (damage specific DNA binding protein 2)
- DDX3X (DEAD-box helicase 3 X-linked)
- DEGS1 (delta 4-desaturase, sphingolipid 1)
- DHRS2 (dehydrogenase/reductase 2)
- DSP (desmoplakin)
- DUSP3 (dual specificity phosphatase 3)
- DYNLL1 (dynein light chain LC8-type 1)
- EEF1D (eukaryotic translation elongation factor 1 delta)
- ELF5 (E74 like ETS transcription factor 5)
- ELK4 (ETS transcription factor ELK4)
- EPO (erythropoietin)
- ERBB2 (erb-b2 receptor tyrosine kinase 2)
- ETV6 (ETS variant transcription factor 6)
- FBN2 (fibrillin 2)
- FBRS (fibrosin)
- FCRL2 (Fc receptor like 2)
- FERMT2 (FERM domain containing kindlin 2)
- FGFR2 (fibroblast growth factor receptor 2)
- FOS (Fos proto-oncogene, AP-1 transcription factor subunit)
- FOXK2 (forkhead box K2)
- GAB2 (GRB2 associated binding protein 2)
- GABBR2 (gamma-aminobutyric acid type B receptor subunit 2)
- GADD45B (growth arrest and DNA damage inducible beta)
- GAP43 (growth associated protein 43)
- GGCX (gamma-glutamyl carboxylase)
- GNL3L (G protein nucleolar 3 like)
- GNPDA1 (glucosamine-6-phosphate deaminase 1)
- GPD2 (glycerol-3-phosphate dehydrogenase 2)
- GRAMD1C (GRAM domain containing 1C)
- HAND2 (heart and neural crest derivatives expressed 2)
- HK3 (hexokinase 3)
- HS3ST1 (heparan sulfate-glucosamine 3-sulfotransferase 1)
- ICAM3 (intercellular adhesion molecule 3)
- IFNA2 (interferon alpha 2)
- IHH (Indian hedgehog signaling molecule)
- IL6 (interleukin 6)
- JADE2 (jade family PHD finger 2)
- JMJD6 (jumonji domain containing 6, arginine demethylase and lysine hydroxylase)
- JUN (Jun proto-oncogene, AP-1 transcription factor subunit)
- KAT6A (lysine acetyltransferase 6A)
- KHDC4 (KH domain containing 4, pre-mRNA splicing factor)
- KIF14 (kinesin family member 14)
- LIPA (lipase A, lysosomal acid type)
- LPGAT1 (lysophosphatidylglycerol acyltransferase 1)
- LRRC15 (leucine rich repeat containing 15)
- LSR (lipolysis stimulated lipoprotein receptor)
- MAMLD1 (mastermind like domain containing 1)
- MAPKAPK2 (MAPK activated protein kinase 2)
- NMT1 (N-myristoyltransferase 1)
- NR5A2 (nuclear receptor subfamily 5 group A member 2)
- NUS1P3 (NUS1 pseudogene 3)
- OXCT1 (3-oxoacid CoA-transferase 1)
- PIK3R4 (phosphoinositide-3-kinase regulatory subunit 4)
- PLEKHH3 (pleckstrin homology, MyTH4 and FERM domain containing H3)
- PPAT (phosphoribosyl pyrophosphate amidotransferase)
- PPP1R17 (protein phosphatase 1 regulatory subunit 17)
- PSME2 (proteasome activator subunit 2)
- RBM6 (RNA binding motif protein 6)
- RECK (reversion inducing cysteine rich protein with kazal motifs)
- RFX5 (regulatory factor X5)
- RTN2 (reticulon 2)
- SATB1 (SATB homeobox 1)
- SESN1 (sestrin 1)
- SIRAL2 (SIR2 antiphage like 2)
- SLC25A14 (solute carrier family 25 member 14)
- SMNDC1 (survival motor neuron domain containing 1)
- SPAG7 (sperm associated antigen 7)
- SQOR (sulfide quinone oxidoreductase)
- STAT5B (signal transducer and activator of transcription 5B)
- TMCO1 (transmembrane and coiled-coil domains 1)
- TMEM268 (transmembrane protein 268)
- TP53BP1 (tumor protein p53 binding protein 1)
- TSPAN3 (tetraspanin 3)
- TXNL4B (thioredoxin like 4B)
- WNT6 (Wnt family member 6)
- ZMYM2 (zinc finger MYM-type containing 2)
